# Protozoan Infection C0033740 human GSE2077 sample 239

Organism: Homo sapiens
Source: Enrichr library Disease Perturbations from GEO
Set type: genes differentially expressed in disease samples or models against controls
Resource: http://www.ncbi.nlm.nih.gov/geo/

Up-regulated or higher (334):
PRKAR1A, RPN2, VAPA, FKBP4, ARPC1B, MYL12B, SRSF2, RPL41, BSG, AHSA1, SQSTM1, G3BP2, TARDBP, ATP1B3, ZWINT, ZFP36, RPL37, PSMC1, PFN1, RPS27A, NBL1, GAL, PHLDA2, KDELR2, TRIM16,
STIP1, MAEA, ITGB5, PTGES3, NR4A1, TYMS, POLE3, FTL, TMSB4X, RPS10, EI24, SPAG7, ARF4, DDX39B, MAPRE3, HSP90AB1, MCM6, TOMM40, HSP90AA1, CBFB, EIF2B2, TIMP1, MORF4L2, KLK10, YWHAZ,
RPL7, RAB14, RPSA2, EIF3B, ITGB1, RPS29, IST1, HSPB1, KRT8, CYB5R3, SHC1, SLC25A3, ANXA3, IER2, RPL37A, TMED9, TFF1, CALM2, PSMD3, MAPRE1, SRRM1, SRM, ELOC, LDHB, ADRM1,
MAGED1, CCDC86, S100A11, STRAP, RPL38, HSPE1, STARD7, TMBIM6, SF3B2, UQCRFS1, CALU, MAFF, NOP56, IFI27, TMEM147, UFD1, RARS1, S100P, MFAP1, DDX21, RPS26, ATP5F1A, KDELR1, BMP4, HNRNPK,
FHL2, P4HB, CALM1, ACTN4, RPS18, MARCKSL1, SPINT1, PSMA4, PMM2, EGR3, UBE2M, TCP1, LAD1, FAT1, MYL12A, NOLC1, DSTN, PNP, SDCBP, YBX1, PLAUR, JUND, CCT6A, GABARAPL2, IFNGR2,
SDHD, CLDN4, FEN1, PPP2CB, CCT5, LAPTM4B, RPLP0, CDC37, CCT2, EIF4EBP2, EMP3, VDAC1, PDCD6, PA2G4, IRAK1, CLDN7, TOMM34, HEBP2, AKR1B10, TSLIG3A, ARPC2, ETF1, RTN4, LASP1, GTF2E2,
UBC, DAZAP2, GDF15, ACTB, DNAJA1, EIF4G1, TM4SF1, EZR, BCAP31, TXNIP, HSPA8, MCL1, ARF1, PCMT1, DUSP6, TUBB4B, ISG15, FTH1, SOX9, ANAPC5, MCM7, ATP6V0C, YWHAB, MDH1, LAPTM4A,
EBNA1BP2, RANBP1, MACROH2A1, TUBB2A, TUBB4A, TXN, OAZ1, VCP, SERPINB5, ACTR2, RBM3, YWHAH, IL32, SCAMP3, EIF4A1, PSMD14, TUBG1, MYL6, EPCAM, H3P6, ILF2, BOLA2, PLK2, ARPC5, CAPNS1,
SRSF4, HLA-C, CAP1, RPS3A, TAX1BP3, PTMA, ATP5PO, PRDX1, YWHAQ, PSMB1, GRM4, ACTL6A, NDUFAB1, S100A10, SERP1, ARF3, RAN, VCL, GLO1, PSMD1, CD63, RPS12, CFL1, NQO1, DUT,
GDI1, TMSB10, NPM1, PCNA, UNG, IER3, RNPS1, ACTG1, TACSTD2, COX7C, NUDC, PRSS23, RPS27, TSC22D1, UGDH, TPM4, G0S2, AREG, DDX5, GCLC, SDC1, AKR1C1, TUBA1B, LAMP1, XRCC5,
JTB, GTF3A, PSMD11, VDAC2, PHLDA1, PLP2, EIF1AX, PTBP1, PRMT1, SNRPB, KLK6, NFKBIA, CD55, UBE2I, HLA-A, SEC13, TSPAN8, SFN, HSPD1, DNAJB1, EIF3I, PCBP1, DKC1, SUMO3, TUBB,
EEF1A1, GPRC5A, TMED2, MCM3, MAZ, HSPA1B, HINT1, AKR1C3, C1QBP, HMGA1, SNRPG, LSR, HMGN1, HNRNPA2B1, ANXA1, YIF1A, VDAC3, CAPN2, ATP6V1E1, SPINT2, DYNLL1, CCT3, SRP14, CLIC1, LMNB2,
RPL36AL, ANXA2P3, CYCS, TXNRD1, TACC1, DAD1, H2AZ1, LYPLA2, KLF6, HLA-F, SERPINE2, PSMD7, RHOA, RPS17, LGALS7B, WDR1, SRSF3, U2AF1, ZYX, KRT18, NUCLEOLIN, HDGF, EIF4G2, ATP5ME, HNRNPAB,
RPS4X, YWHAE, SUMO2, PLOD3, RAB1A, SAT1, EIF3H, VAT1, FUS

Down-regulated or lower (266):
AARS1, ADD3, AGL, AGPAT2, AHNAK, ALDH6A1, ALDOA, ALDOC, AOC1, APLP2, APRT, ARL2, ASNS, ASS1, ATF4, BAG6, BCAM, BCAT2, BNIP3L, BUD31, CAPG, CAPN1, CARS1, CCT7, CDC20,
CDK2AP2, CDKN3, CDX2, CEBPB, CHD4, CKB, CLIC4, CLSTN1, CLTA, CLU, CNPPD1, COX6B1, COX8A, CRIM1, CRIP1, CSNK2B, CSTB, CTDSP2, CYBA, DARS1, DDAH2, DDIT3, DDIT4, DDTL, DENND2B,
DHCR24, DNM2, ECH1, EEF1B2, EEF1D, EEF1G, EEF2, EFNA1, EIF1, EIF3CL, EIF3D, EIF3E, EIF3F, EIF4B, EIF4EBP1, ELOB, ENO1, EPRS1, ETFB, ETHE1, FASN, FAU, FDPS, FLOT1, FLOT2,
FOLR1, GAA, GBE1, GIPC1, GNAI2, GPI, GRN, GSTO1, GSTP1, HDLBP, HERPUD1, HMGN2, HOXB6, IARS1, ID2B, ID3, IDH1, IFI30, IFITM1, IFITM2, IFITM3, IGFBP4, IMPDH2, KRT19, KTN1,
LAMB2, LDHA, LOC642817, LSS, MARS1, MDK, MGST3, MIF, MLEC, MPI, MPST, MRPL23, MT1A, MT1B, MT1E, MT1F, MT1G, MT1H, MT1M, MT1X, MTHFD2, MYL6B, NACA, NCSTN, NDRG1,
NDUFA7, NDUFB1, NDUFS7, NME2, NONO, NOTCH3, NPC2, NR1D1, NRIP1, NUMA1, NUPR1, OS9, P4HA1, PCK2, PCLAF, PEBP1, PFDN5, PGD, PGK1, PHB2, PHF1, PHGDH, PI4KAP2, PIEZO1, PKM,
PLK1, PLOD2, PLXNB2, POLR2A, POLR2I, POLR2J, POLR2L, PPL, PRDX2, PRPF8, PRSS8, PSMB4, PTMS, PTPRK, PTTG1, R3HDM2, RABAC1, RACK1, RAD21, RIDA, RNF187, RPL10, RPL10A, RPL12, RPL13,
RPL13A, RPL14, RPL15, RPL17, RPL18, RPL18AP3, RPL19, RPL21, RPL23, RPL23A, RPL24, RPL27A, RPL28, RPL29, RPL3, RPL30, RPL31, RPL32, RPL34, RPL35, RPL4, RPL8, RPLP1, RPS11, RPS14,
RPS15, RPS15A, RPS16, RPS19, RPS2, RPS20, RPS24, RPS25, RPS28, RPS3, RPS5, RPS6, RPS7, RPS9, S100A4, SARS1, SDHA, SELENBP1, SERPINB1, SET, SFI1, SGSM2, SHMT2, SIGMAR1, SLC1A5,
SLC25A1, SLC25A36, SLC25A6, SLC3A2, SLC4A2, SLPI, SNORA21, SNRNP70, SNRPA, SNRPD2, SREBF2, SSR4, STK24, SULT1A1, TBC1D22A, TBCB, TECR, TKT, TM7SF2, TNIP1, TOMM20, TPI1, TRAP1, TRIM2, TRIM28,
TRIP6, TST, TUFM, UBA1, UBE2C, UBXN1, UQCR11, UQCRB, VARS1, VEGFA, VTN, WDR18, XBP1, XPOT, YARS1, YIPF2

Study: GSE2077
